Organism: Mus musculus
Source: Enrichr library SysMyo Muscle Gene Sets
Set type: genes differentially expressed in disease samples or models against controls
Resource: http://sys-myo.rhcloud.com/

Down-regulated or lower (111):
- Abcc9 (ATP-binding cassette, sub-family C member 9)
- Adcy9 (adenylate cyclase 9)
- Adhfe1 (alcohol dehydrogenase, iron containing, 1)
- Alkbh7 (alkB homolog 7)
- Ap1s2 (adaptor-related protein complex 1, sigma 2 subunit)
- Apbb1 (amyloid beta precursor protein binding family B member 1)
- Asb11 (ankyrin repeat and SOCS box-containing 11)
- Asb15 (ankyrin repeat and SOCS box-containing 15)
- Bdh1 (3-hydroxybutyrate dehydrogenase, type 1)
- Bdnf (brain derived neurotrophic factor)
- C1qtnf9 (C1q and tumor necrosis factor related protein 9)
- Ca4 (carbonic anhydrase 4)
- Cavin4 (caveolae associated 4)
- Coq10a (coenzyme Q10A)
- Coq3 (coenzyme Q3 methyltransferase)
- Cyp4b1 (cytochrome P450, family 4, subfamily b, polypeptide 1)
- Ddit4 (DNA-damage-inducible transcript 4)
- Depp1 (DEPP1 autophagy regulator)
- Gpt (glutamic pyruvic transaminase, soluble)
- Eci1 (enoyl-Coenzyme A delta isomerase 1)
- Fam81a (family with sequence similarity 81, member A)
- Fap (fibroblast activation protein)
- Fblim1 (filamin binding LIM protein 1)
- Fhl2 (four and a half LIM domains 2)
- Fitm1 (fat storage-inducing transmembrane protein 1)
- Gm11716 (predicted gene 11716)
- Gm15417 (predicted gene 15417)
- Gm16793 (predicted gene, 16793)
- Gmnn (geminin)
- Gpihbp1 (GPI-anchored HDL-binding protein 1)
- Gpr22 (G protein-coupled receptor 22)
- Gpr27 (G protein-coupled receptor 27)
- Gsto1 (glutathione S-transferase omega 1)
- Gzmm (granzyme M (lymphocyte met-ase 1))
- Hadha (hydroxyacyl-CoA dehydrogenase trifunctional multienzyme complex subunit alpha)
- Hibch (3-hydroxyisobutyryl-Coenzyme A hydrolase)
- Higd1b (HIG1 domain family, member 1B)
- Idh2 (isocitrate dehydrogenase 2 (NADP+), mitochondrial)
- Ifngr2 (interferon gamma receptor 2)
- Immp2l (IMP2 inner mitochondrial membrane peptidase-like (S. cerevisiae))
- Irx3 (Iroquois related homeobox 3)
- Irx4 (Iroquois homeobox 4)
- Ivns1abp (influenza virus NS1A binding protein)
- Kcnip2 (Kv channel-interacting protein 2)
- Kcnj8 (potassium inwardly-rectifying channel, subfamily J, member 8)
- Ky (kyphoscoliosis peptidase)
- Lbh (limb-bud and heart)
- Lclat1 (lysocardiolipin acyltransferase 1)
- Limch1 (LIM and calponin homology domains 1)
- Lmod3 (leiomodin 3 (fetal))
- Lnx1 (ligand of numb-protein X 1)
- Lrpprc (leucine-rich PPR-motif containing)
- Lrtm1 (leucine-rich repeats and transmembrane domains 1)
- Macrod1 (mono-ADP ribosylhydrolase 1)
- Map3k5 (mitogen-activated protein kinase kinase kinase 5)
- Mapt (microtubule-associated protein tau)
- Mettl9 (methyltransferase like 9)
- Mgst3 (microsomal glutathione S-transferase 3)
- Mlycd (malonyl-CoA decarboxylase)
- Mmachc (methylmalonic aciduria cblC type, with homocystinuria)
- Mov10l1 (Mov10 like RISC complex RNA helicase 1)
- Mpped2 (metallophosphoesterase domain containing 2)
- Mrpl14 (mitochondrial ribosomal protein L14)
- Mrpl28 (mitochondrial ribosomal protein L28)
- Mrpl45 (mitochondrial ribosomal protein L45)
- Mrps18a (mitochondrial ribosomal protein S18A)
- Mrps35 (mitochondrial ribosomal protein S35)
- Mtfp1 (mitochondrial fission process 1)
- Myh7b (myosin, heavy chain 7B, cardiac muscle, beta)
- Myl3 (myosin, light polypeptide 3)
- Mylk4 (myosin light chain kinase family, member 4)
- Myo10 (myosin X)
- Myot (myotilin)
- Ndufs6 (NADH:ubiquinone oxidoreductase core subunit S6)
- Nnt (nicotinamide nucleotide transhydrogenase)
- Nqo1 (NAD(P)H dehydrogenase, quinone 1)
- Oxct1 (3-oxoacid CoA transferase 1)
- Oxld1 (oxidoreductase like domain containing 1)
- P2ry14 (purinergic receptor P2Y, G-protein coupled, 14)
- Pex7 (peroxisomal biogenesis factor 7)
- Pfkfb1 (6-phosphofructo-2-kinase/fructose-2,6-biphosphatase 1)
- Pla1a (phospholipase A1 member A)
- Plin5 (perilipin 5)
- Pptc7 (PTC7 protein phosphatase homolog)
- Ptgds (prostaglandin D2 synthase (brain))
- Rgcc (regulator of cell cycle)
- Rgs5 (regulator of G-protein signaling 5)
- Rilp (Rab interacting lysosomal protein)
- Rnf128 (ring finger protein 128)
- Rpl3l (ribosomal protein L3-like)
- Rxrg (retinoid X receptor gamma)
- Sbk1 (SH3-binding kinase 1)
- Cd36 (CD36 molecule)
- Scube2 (signal peptide, CUB domain, EGF-like 2)
- Sgo2a (shugoshin 2A)
- Sh2d4a (SH2 domain containing 4A)
- Sh3rf2 (SH3 domain containing ring finger 2)
- Slc25a13 (solute carrier family 25 (mitochondrial carrier, adenine nucleotide translocator), member 13)
- Slc25a34 (solute carrier family 25, member 34)
- Slc35f5 (solute carrier family 35, member F5)
- Smyd2 (SET and MYND domain containing 2)
- Sobp (sine oculis binding protein)
- Sord (sorbitol dehydrogenase)
- Suclg2 (succinate-Coenzyme A ligase, GDP-forming, beta subunit)
- Tcim (transcriptional and immune response regulator)
- Tesc (tescalcin)
- Tmem271rt (transmembrane protein 271, retrotransposed)
- Tnfaip8 (tumor necrosis factor, alpha-induced protein 8)
- Tuba8 (tubulin, alpha 8)
- Ugp2 (UDP-glucose pyrophosphorylase 2)
- Yipf7 (Yip1 domain family, member 7)

Gene set: MGS1194 Murine age2mo heart atria v centricles GSE46496
Study: GSE46496
